Organism: Homo sapiens
Source: Enrichr library LINCS L1000 Chem Pert
Set type: genes differentially expressed after treatment with a drug or compound
Resource: https://clue.io/

Up-regulated or higher (126):
- KRT5 (keratin 5)
- ZNF91 (zinc finger protein 91)
- KLF4 (KLF transcription factor 4)
- LEF1 (lymphoid enhancer binding factor 1)
- EMP1 (epithelial membrane protein 1)
- LMO3 (LIM domain only 3)
- PRR7 (proline rich 7, synaptic)
- SLC12A2 (solute carrier family 12 member 2)
- ENC1 (ectodermal-neural cortex 1)
- TXNRD1 (thioredoxin reductase 1)
- SPTLC2 (serine palmitoyltransferase long chain base subunit 2)
- ZNF394 (zinc finger protein 394)
- ID2 (inhibitor of DNA binding 2)
- SPARCL1 (SPARC like 1)
- HSPA1A (heat shock protein family A (Hsp70) member 1A)
- HEY1 (hes related family bHLH transcription factor with YRPW motif 1)
- FERMT2 (FERM domain containing kindlin 2)
- TSKU (tsukushi, small leucine rich proteoglycan)
- BBX (BBX high mobility group box domain containing)
- HIPK1 (homeodomain interacting protein kinase 1)
- CEACAM6 (CEA cell adhesion molecule 6)
- CA4 (carbonic anhydrase 4)
- JAG1 (jagged canonical Notch ligand 1)
- GABRP (gamma-aminobutyric acid type A receptor subunit pi)
- GSN (gelsolin)
- ACKR3 (atypical chemokine receptor 3)
- CYTH1 (cytohesin 1)
- SELENBP1 (selenium binding protein 1)
- KLF10 (KLF transcription factor 10)
- RB1CC1 (RB1 inducible coiled-coil 1)
- GABARAPL1 (GABA type A receptor associated protein like 1)
- SOX4 (SRY-box transcription factor 4)
- BNIP3L (BCL2 interacting protein 3 like)
- DUSP22 (dual specificity phosphatase 22)
- WWP1 (WW domain containing E3 ubiquitin protein ligase 1)
- TMPRSS2 (transmembrane serine protease 2)
- MMP9 (matrix metallopeptidase 9)
- CXCL8 (C-X-C motif chemokine ligand 8)
- RHOA (ras homolog family member A)
- LTF (lactotransferrin)
- MSX1 (msh homeobox 1)
- DUSP14 (dual specificity phosphatase 14)
- ENDOD1 (endonuclease domain containing 1)
- MS4A12 (membrane spanning 4-domains A12)
- ARPP19 (cAMP regulated phosphoprotein 19)
- GCLC (glutamate-cysteine ligase catalytic subunit)
- SLC25A36 (solute carrier family 25 member 36)
- DLX5 (distal-less homeobox 5)
- GNA13 (G protein subunit alpha 13)
- JUNB (JunB proto-oncogene, AP-1 transcription factor subunit)
- KLF9 (KLF transcription factor 9)
- FOXJ3 (forkhead box J3)
- AKR1B10 (aldo-keto reductase family 1 member B10)
- CLCA4 (chloride channel accessory 4)
- ZFAND5 (zinc finger AN1-type containing 5)
- PRKAR2B (protein kinase cAMP-dependent type II regulatory subunit beta)
- TM9SF3 (transmembrane 9 superfamily member 3)
- ABCC1 (ATP binding cassette subfamily C member 1 (ABCC1 blood group))
- CLDN8 (claudin 8)
- SLC7A11 (solute carrier family 7 member 11)
- RGS5 (regulator of G protein signaling 5)
- BTG3 (BTG anti-proliferation factor 3)
- WAC (WW domain containing adaptor with coiled-coil)
- USP7 (ubiquitin specific peptidase 7)
- MAFF (MAF bZIP transcription factor F)
- COL5A2 (collagen type V alpha 2 chain)
- IER3 (immediate early response 3)
- MMP7 (matrix metallopeptidase 7)
- SFN (stratifin)
- CASP7 (caspase 7)
- CTSZ (cathepsin Z)
- LCN2 (lipocalin 2)
- NTRK2 (neurotrophic receptor tyrosine kinase 2)
- UGCG (UDP-glucose ceramide glucosyltransferase)
- PI3 (peptidase inhibitor 3)
- CDC42 (cell division cycle 42)
- KRAS (KRas proto-oncogene, GTPase)
- RNF11 (ring finger protein 11)
- CST3 (cystatin C)
- CHST15 (carbohydrate sulfotransferase 15)
- BRD2 (bromodomain containing 2)
- APOBEC3B (apolipoprotein B mRNA editing enzyme catalytic subunit 3B)
- AREG (amphiregulin)
- GAS7 (growth arrest specific 7)
- KRT15 (keratin 15)
- FASTKD5 (FASTK mitochondrial RNA regulator 5)
- YTHDF1 (YTH N6-methyladenosine RNA binding protein F1)
- RAD21 (RAD21 cohesin complex component)
- TXNIP (thioredoxin interacting protein)
- GPRC5A (G protein-coupled receptor class C group 5 member A)
- CD177 (CD177 molecule)
- MAPKAPK2 (MAPK activated protein kinase 2)
- MT1M (metallothionein 1M)
- CDKN1A (cyclin dependent kinase inhibitor 1A)
- F2RL1 (F2R like trypsin receptor 1)
- DEGS1 (delta 4-desaturase, sphingolipid 1)
- IGLL1 (immunoglobulin lambda like polypeptide 1)
- ACKR1 (atypical chemokine receptor 1 (Duffy blood group))
- FKBP5 (FKBP prolyl isomerase 5)
- PMEPA1 (prostate transmembrane protein, androgen induced 1)
- VGLL4 (vestigial like family member 4)
- MPZL1 (myelin protein zero like 1)
- SMAD3 (SMAD family member 3)
- KRT6A (keratin 6A)
- OLFM4 (olfactomedin 4)
- CFD (complement factor D)
- RBM25 (RNA binding motif protein 25)
- ATP1B1 (ATPase Na+/K+ transporting subunit beta 1)
- SDC2 (syndecan 2)
- BIRC3 (baculoviral IAP repeat containing 3)
- GLUL (glutamate-ammonia ligase)
- USP12 (ubiquitin specific peptidase 12)
- WIF1 (Wnt inhibitory factor 1)
- SLC35F2 (solute carrier family 35 member F2)
- MMP12 (matrix metallopeptidase 12)
- KIF5B (kinesin family member 5B)
- MAP1B (microtubule associated protein 1B)
- ELANE (elastase, neutrophil expressed)
- CXCL14 (C-X-C motif chemokine ligand 14)
- IDS (iduronate 2-sulfatase)
- CD9 (CD9 molecule)
- ITGA6 (integrin subunit alpha 6)
- PSD3 (pleckstrin and Sec7 domain containing 3)
- TFF1 (trefoil factor 1)
- KRT6B (keratin 6B)
- OGA (O-GlcNAcase)

Down-regulated or lower (126):
ABCA1, ADIRF, AGT, AHCY, AHNAK2, ALDH8A1, AMIGO2, ASS1, BASP1, BEX3, BHMT, C3, CARHSP1, CBS, CCNA2, CD24, CDC25B, CDK4, CEBPA, CEP15, CHEK2, CLGN, COA3, COG4, CXCL12,
DBI, DCXR, DDB2, DLK1, DNPH1, DUSP5, EBP, ECHDC1, EHD3, ELP5, ENPEP, ERBB3, FADS1, FASN, FGFR4, FMO1, FOLR1, GALE, GATM, GDF15, GGT1, GLDC, HMGA2, HNMT, IFI44L,
IFIT1, KCNJ15, KCNJ16, KDELR3, LAMA3, LAMP2, LOC100505650, LPCAT1, MAGED2, MCM5, MFAP5, MRPL12, MRPL17, MRPL58, MRPS16, MRPS7, MSRB1, MTCH2, MTHFD1, MYCBP, NDUFS6, NEB, NIPSNAP1, NME1, NT5E,
OBSL1, OXLD1, P4HB, PAPSS2, PBLD, PEG3, PEPD, PHYH, PLAAT3, PNMA2, POP4, PPP1R3C, PPP2R3C, PRUNE2, PSMB5, PSMG1, PYCR1, QDPR, RIDA, RNF128, RRBP1, SCD, SDF2L1, SEL1L3, SERPINB9,
SERPINE2, SHMT1, SKIC2, SLC2A10, SLC38A1, SLC5A6, SLPI, SMARCA1, SORL1, STK10, STRA13, TDO2, TGM2, TIMM9, TLCD3A, TMEM176A, TMEM176B, TMEM97, TOP2A, TPM1, TRIP13, TSPYL5, TYMS, UQCR10, USP18,
XBP1

Gene list: LJP006 HEPG2 24H-BMS-345541-10
